Organism: Homo sapiens
Source: Harmonizome dataset CMAP Signatures of Differentially Expressed Genes for Small Molecules
Set type: small molecule perturbation
Association: gene-small molecule associations by differential expression of gene following small molecule perturbation
Measurement: gene expression by microarray

Increased expression (99):
- ABCB6 (ATP binding cassette subfamily B member 6 (LAN blood group))
- ALOX5AP (arachidonate 5-lipoxygenase activating protein)
- AP2S1 (adaptor related protein complex 2 subunit sigma 1)
- AQP3 (aquaporin 3 (Gill blood group))
- ARC (activity regulated cytoskeleton associated protein)
- ART1 (ADP-ribosyltransferase 1)
- ARTN (artemin)
- ATF5 (activating transcription factor 5)
- BCO1 (beta-carotene oxygenase 1)
- BTN3A1 (butyrophilin subfamily 3 member A1)
- CD72 (CD72 molecule)
- CDKL1 (cyclin dependent kinase like 1)
- CEMIP (cell migration inducing hyaluronidase 1)
- CGA (glycoprotein hormones, alpha polypeptide)
- CHST11 (carbohydrate sulfotransferase 11)
- CLBA1 (clathrin binding box of aftiphilin containing 1)
- CLCN6 (Cl-/H+ antiporter 6)
- COQ8B (coenzyme Q8B)
- CPEB1 (cytoplasmic polyadenylation element binding protein 1)
- DCTN1 (dynactin subunit 1)
- DOCK9 (dedicator of cytokinesis 9)
- EGR3 (early growth response 3)
- ELAVL3 (ELAV like RNA binding protein 3)
- F13B (coagulation factor XIII B chain)
- FBLN1 (fibulin 1)
- FHL2 (four and a half LIM domains 2)
- FRZB (frizzled related protein)
- GRIP2 (glutamate receptor interacting protein 2)
- GRK2 (G protein-coupled receptor kinase 2)
- GRK5 (G protein-coupled receptor kinase 5)
- GSK3A (glycogen synthase kinase 3 alpha)
- GYPB (glycophorin B (MNS blood group))
- HBS1L (HBS1 like translational GTPase)
- HLA-DQB1 (major histocompatibility complex, class II, DQ beta 1)
- HNRNPU (heterogeneous nuclear ribonucleoprotein U)
- HOXA7 (homeobox A7)
- IFI6 (interferon alpha inducible protein 6)
- IFIT1 (interferon induced protein with tetratricopeptide repeats 1)
- IFT22 (intraflagellar transport 22)
- IGFBP5 (insulin like growth factor binding protein 5)
- IRF4 (interferon regulatory factor 4)
- KCNK1 (potassium two pore domain channel subfamily K member 1)
- KLHDC8A (kelch domain containing 8A)
- KRT85 (keratin 85)
- LAT2 (linker for activation of T cells family member 2)
- LCOR (ligand dependent nuclear receptor corepressor)
- LILRB1 (leukocyte immunoglobulin like receptor B1)
- LIN7A (lin-7 cell polarity scaffold A)
- LOC100286895 (cell division cycle 27 homolog pseudogene)
- MAFF (MAF bZIP transcription factor F)
- MBD2 (methyl-CpG binding domain protein 2)
- MCTP2 (multiple C2 and transmembrane domain containing 2)
- MEAK7 (MTOR associated protein MEAK7)
- MKRN3 (makorin ring finger protein 3)
- MMP3 (matrix metallopeptidase 3)
- MUC5AC (mucin 5AC, oligomeric mucus/gel-forming)
- NECTIN3 (nectin cell adhesion molecule 3)
- NR4A1 (nuclear receptor subfamily 4 group A member 1)
- NRP2 (neuropilin 2)
- OPRPN (opiorphin prepropeptide)
- OR1G1 (olfactory receptor family 1 subfamily G member 1)
- OVOL1 (ovo like transcriptional repressor 1)
- PARD6B (par-6 family cell polarity regulator beta)
- PARVB (parvin beta)
- PAX8 (paired box 8)
- PCDHGA10 (protocadherin gamma subfamily A, 10)
- PDE8B (phosphodiesterase 8B)
- PDGFRB (platelet derived growth factor receptor beta)
- PGR (progesterone receptor)
- PHC3 (polyhomeotic homolog 3)
- PHLDA1 (pleckstrin homology like domain family A member 1)
- PKD1L1-AS1 (PKD1L1 antisense RNA 1)
- PLAUR (plasminogen activator, urokinase receptor)
- PLCD1 (phospholipase C delta 1)
- PLXNC1 (plexin C1)
- PPIL2 (peptidylprolyl isomerase like 2)
- PRB3 (proline rich protein BstNI subfamily 3)
- PROC (protein C, inactivator of coagulation factors Va and VIIIa)
- RUFY3 (RUN and FYVE domain containing 3)
- RUNX1 (RUNX family transcription factor 1)
- SIRPA (signal regulatory protein alpha)
- SIRT5 (sirtuin 5)
- SLC2A1 (solute carrier family 2 member 1)
- SLC2A9 (solute carrier family 2 member 9)
- SLC43A1 (solute carrier family 43 member 1)
- SPDEF (SAM pointed domain containing ETS transcription factor)
- SPOCK2 (SPARC (osteonectin), cwcv and kazal like domains proteoglycan 2)
- SS18 (SS18 subunit of BAF chromatin remodeling complex)
- TBX5 (T-box transcription factor 5)
- THY1 (Thy-1 cell surface antigen)
- TMEM63A (transmembrane protein 63A)
- TMPRSS3 (transmembrane serine protease 3)
- TNFRSF10C (TNF receptor superfamily member 10c)
- TPP1 (tripeptidyl peptidase 1)
- TRDMT1 (tRNA aspartic acid methyltransferase 1)
- TREX1 (three prime repair exonuclease 1)
- VN1R1 (vomeronasal 1 receptor 1)
- ZBTB14 (zinc finger and BTB domain containing 14)
- ZBTB22 (zinc finger and BTB domain containing 22)

Decreased expression (99):
- ABLIM3 (actin binding LIM protein family member 3)
- ADCY6 (adenylate cyclase 6)
- APPL1 (adaptor protein, phosphotyrosine interacting with PH domain and leucine zipper 1)
- APPL2 (adaptor protein, phosphotyrosine interacting with PH domain and leucine zipper 2)
- AR (androgen receptor)
- ARID3B (AT-rich interaction domain 3B)
- ARRB2 (arrestin beta 2)
- BACE1 (beta-secretase 1)
- BEX4 (brain expressed X-linked 4)
- C11orf68 (chromosome 11 open reading frame 68)
- C1orf159 (chromosome 1 open reading frame 159)
- C6orf47 (chromosome 6 open reading frame 47)
- CD302 (CD302 molecule)
- CEP85 (centrosomal protein 85)
- CGREF1 (cell growth regulator with EF-hand domain 1)
- CLSPN (claspin)
- CNKSR1 (connector enhancer of kinase suppressor of Ras 1)
- CYP1A1 (cytochrome P450 family 1 subfamily A member 1)
- DCUN1D2 (defective in cullin neddylation 1 domain containing 2)
- DDX43 (DEAD-box helicase 43)
- DDX54 (DEAD-box helicase 54)
- DENND4A (DENN domain containing 4A)
- DGCR11 (DiGeorge syndrome critical region gene 11)
- DHRS3 (dehydrogenase/reductase 3)
- DNAL4 (dynein axonemal light chain 4)
- DYRK3 (dual specificity tyrosine phosphorylation regulated kinase 3)
- FBXL6 (F-box and leucine rich repeat protein 6)
- FKBPL (FKBP prolyl isomerase like)
- GEMIN8 (gem nuclear organelle associated protein 8)
- GNG4 (G protein subunit gamma 4)
- GPRASP1 (G protein-coupled receptor associated sorting protein 1)
- GRB7 (growth factor receptor bound protein 7)
- GSTM2 (glutathione S-transferase mu 2)
- GYS1 (glycogen synthase 1)
- HP1BP3 (heterochromatin protein 1 binding protein 3)
- ID1 (inhibitor of DNA binding 1)
- IFT140 (intraflagellar transport 140)
- INPPL1 (inositol polyphosphate phosphatase like 1)
- KAT2A (lysine acetyltransferase 2A)
- KCNN4 (potassium calcium-activated channel subfamily N member 4)
- KNTC1 (kinetochore associated 1)
- LCP1 (lymphocyte cytosolic protein 1)
- LIG1 (DNA ligase 1)
- LOC257152
- MANBA (mannosidase beta)
- METTL16 (methyltransferase 16, RNA N6-adenosine)
- MICAL3 (microtubule associated monooxygenase, calponin and LIM domain containing 3)
- MMP15 (matrix metallopeptidase 15)
- MPDU1 (mannose-P-dolichol utilization defect 1)
- MYL5 (myosin light chain 5)
- NRSN2 (neurensin 2)
- NSD1 (nuclear receptor binding SET domain protein 1)
- NT5DC3 (5'-nucleotidase domain containing 3)
- ODF2 (outer dense fiber of sperm tails 2)
- OSGEPL1 (O-sialoglycoprotein endopeptidase like 1)
- PANK4 (pantothenate kinase 4 (inactive))
- PARP16 (poly(ADP-ribose) polymerase family member 16)
- PCSK7 (proprotein convertase subtilisin/kexin type 7)
- PER3 (period circadian regulator 3)
- PFDN6 (prefoldin subunit 6)
- PGBD5 (piggyBac transposable element derived 5)
- PHACTR4 (phosphatase and actin regulator 4)
- PIGQ (phosphatidylinositol glycan anchor biosynthesis class Q)
- PKN1 (protein kinase N1)
- POLE (DNA polymerase epsilon, catalytic subunit)
- PPP2R1A (protein phosphatase 2 scaffold subunit Aalpha)
- PRICKLE3 (prickle planar cell polarity protein 3)
- PRKRIP1 (PRKR interacting protein 1)
- PRODH (proline dehydrogenase 1)
- PTPRU (protein tyrosine phosphatase receptor type U)
- PYCR3 (pyrroline-5-carboxylate reductase 3)
- RAB5B (RAB5B, member RAS oncogene family)
- RNH1 (ribonuclease/angiogenin inhibitor 1)
- RPAP1 (RNA polymerase II associated protein 1)
- RUNDC3B (RUN domain containing 3B)
- SCPEP1 (serine carboxypeptidase 1)
- SEMA4A (semaphorin 4A)
- SETD1A (SET domain containing 1A, histone lysine methyltransferase)
- SIX1 (SIX homeobox 1)
- SLC16A10 (solute carrier family 16 member 10)
- SLC20A2 (solute carrier family 20 member 2)
- SLC26A6 (solute carrier family 26 member 6)
- SLC68A1 (solute carrier family 68 member 1)
- SPIDR (scaffold protein involved in DNA repair)
- SPINK5 (serine peptidase inhibitor Kazal type 5)
- SUZ12P1 (SUZ12 pseudogene 1)
- TARP (TCR gamma alternate reading frame protein)
- TFAP4 (transcription factor AP-4)
- TGFBI (transforming growth factor beta induced)
- THUMPD2 (THUMP domain 2 tRNA and snRNA guanosine methyltransferase)
- TRAPPC14 (trafficking protein particle complex subunit 14)
- TRMT2A (tRNA methyltransferase 2A)
- TUT1 (terminal uridylyl transferase 1, U6 snRNA-specific)
- UBXN6 (UBX domain protein 6)
- VGF (VGF nerve growth factor inducible)
- ZNF276 (zinc finger protein 276)
- ZNF324 (zinc finger protein 324)
- ZNHIT2 (zinc finger HIT-type containing 2)
- ZW10 (zw10 kinetochore protein)

Gene set: oxetacaine-4829
